CRCGN016_MCF10A.TP53.M_24H:L16
Homo sapiens, Harmonizome dataset Carcinogenome Chemical Perturbation Carcinogenicity Signatures

1,2-dichloropropane 99.3 um perturbation at 24 h in MCF10A.TP53.M (Carcinogenome)

Set type: small molecule perturbation
Association: gene-small molecule perturbation associations by differential expression of gene following small molecule perturbation
Measurement: gene expression by L1000 assay

Increased expression (14):
MNAT1, WIF1, STIMATE, KCTD5, E2F2, AXIN1, BZW2, MAP7, SYNGAP1, APBB2, CASP7, VGLL4, EIF4EBP1, MBOAT7

Decreased expression (9):
COG2, CDKN1B, SLC35F2, TRAPPC3, NOSIP, MRPS15, CASP3, BPHL, EMP3
